Breast Cancer C0006142 human GSE2155 sample 39
Homo sapiens, Enrichr library Disease Perturbations from GEO

Study: GSE2155
Set type: genes differentially expressed in disease samples or models against controls
Resource: http://www.ncbi.nlm.nih.gov/geo/

Up-regulated or higher (350):
ACBD6, ACKR3, ACTN1, ACTN4, ADGRA3, ADH6, ADRB2, AHNAK, AHNAK2, ANTXR2, ANXA3, ANXA8L1, ARAP2, ARRDC4, ASGR1, ASNS, ATG7, ATRX, AXL, B4GALT1, B4GALT2, BBS7, BCAM, BEX2, BICD2,
BLTP3B, BRCC3, BRINP1, C1orf116, C8G, CALML3, CASP1, CCL23, CCNA1, CCND2, CD109, CD38, CDCP1, CDH13, CDH3, CDIP1, CDK17, CDK6, CDKN1A, CEBPD, CEBPG, CHI3L2, CHRNA4, CLCA2, CLEC1B,
CLEC2B, CLSTN1, CNGB1, CNKSR2, COASY, COL16A1, COL17A1, COL4A5, COL7A1, COX10, CRNN, CSTA, CWC27, DCBLD2, DDIT4, DENR, DGCR5, DGKA, DHX33, DKFZP564C152, DKK3, DNAAF19, DSC3, DSE, DSG3,
DSP, DST, DUSP7, EED, EEF2, EFEMP1, EGFR, EGR1, EGR2, EIF1, ELL2, ENDOD1, EPAS1, EPHA2, EPS15, EXOC4, EXOC6B, EXT2, FADS3, FAM114A2, FAM168A, FAM89A, FAS, FAT1, FAT2,
FBN1, FBXO44, FCRL4, FERMT1, FEZ1, FKBP1B, FKBP5, FLNA, FLNB, FLNC, FN1, FOLR3, FOS, FOXA2, FOXJ2, FRAS1, FRMD4B, FST, FSTL1, FYN, GABBR1, GADD45A, GCLC, GJA1, GJB3,
GM2A, GOLGA2P2Y, GPC1, GPHN, GPR87, GPX1, GRIA2, GRIK1, GSDME, H2AC20, HADHA, HADHB, HAS3, HBEGF, HERC3, HIVEP2, HMGA2, HNRNPA1P10, HOMER3, HOXA2, IARS1, IGKV1-8, IGLJ3, INPP5D, ISLR2,
ITGA2, ITGA3, ITGA6, ITGAV, ITGB1, ITGB4, ITIH2, ITPR3, JAG1, JAK2, JUP, KCTD15, KIAA0040, KIAA0753, KLF10, KLF5, KLHL21, KLK5, KRABD3, KRT14, KRT15, KRT17, KRT20, KRT5, KRT6A,
KRT75, LAD1, LAMA3, LAMB1, LAMB3, LAMC1, LAMC2, LDHB, LENG8, LIMK2, LOC126917, LOC642587, LOC727738, LOC91431, LPAR3, LRP11, MAGOHB, MAP4, MAP4K2, MAP4K4, MARCHF8, MFSD6, MIB1, MICALL1, MIR22HG,
MKNK2, MMP14, MMP28, MORC3, MPZL1, MSN, MT1E, MTSS1, MUTYH, MYC, MYO10, MYO1B, MYO5A, NCOA4, NECTIN1, NOMO2, NOTCH1, NUDT12, NUPR1, ODC1, OGT, OLFML3, OMG, OPA3, OPLAH,
OSBPL10, P3H2, PALLD, PAM, PAPPA2, PARVA, PDLIM1, PDP1, PERP, PHLDA1, PHLDB2, PKD2, PKP1, PMEPA1, PPFIA4, PPP1R13L, PPP1R15A, PPRC1, PRNP, PROCR, PRSS12, PTGDS, PTGFRN, PTK7, PTPN13,
PTPN14, PTPN9, PTPRZ1, PYGB, PYGL, RAB38, RAVER2, RBM18, REG1B, REPS1, RFX7, RHBDF2, RHOXF2, RNASE7, RND3, RPL22L1, RPLP1, RPS2, RPS28, RTKN, RTN4, RTTN, RUSC2, S100A10, S100A14,
S100A2, S100A6, SAT1, SC5D, SDC1, SDHB, SEC14L2, SERPINB7, SERPINE1, SESN2, SHC1, SIRPA, SLC22A15, SLC2A1, SLC2A9, SLC38A2, SLC38A3, SLC3A2, SLC7A11, SLC7A5, SLC9A1, SLK, SMOC1, SMR3B, SNAI2,
SP100, SPAG8, SPICE1, SPRR1B, SPRR3, SRSF5, STARD9, STIM1, STK24, STXBP6, TBC1D8, TCEAL1, TCL6, TG, TGFB2, TGFBI, THOP1, TIMP3, TJAP1, TMBIM1, TMEM186, TMPRSS11E, TNFRSF10D, TP53I13, TP63,
TRABD, TRAIP, TRIB1, TRIB3, TRIM29, TRIM66, TTL, TXNIP, UPK1B, UPP1, UST, VASP, VEGFA, VIM, WASF3, WDFY1, XIST, YBX3, YWHAH, ZCCHC8, ZNF185, ZNF273, ZNF341, ZNF654, ZYX

Down-regulated or lower (250):
ADAR, ADGRV1, AHSA1, AIFM1, ALDH9A1, ANLN, APEX1, APOE, ARHGAP23, ARHGDIB, ARL6IP1, ARVCF, ATP5ME, ATP5PB, ATP5PF, ATP6V0E1, ATP6V1C2, ATP6V1G1, AURKA, BAMBI, BANF1, BATF, BST2, C11ORF48, C14orf119,
C1R, CACNG4, CAT, CBR1, CBY1, CCHCR1, CCN5, CCT3, CD163, CD24P4, CDK4, CENPF, CENPL, CEP15, CEP55, CLDN4, CLDN7, CLEC18C, CLIC1, CMC2, COL5A2, COQ10A, COXFA4, CRAT, CSE1L,
CTSV, CUTA, CXCL14, DCTPP1, DDX6, DDX60, DEK, DHCR24, DHX40, DNAJB11, DNAJC8, DYNC2I2, E2F1, EEIG1, EFHD1, EHF, EIF2AK1, EIF3I, EIF4A3, ELF3, ENTPD3, EPCAM, ERBB2, ERBB3, ERH,
FAM110A, FBLN2, FBXW5, FKBP4, FRY, FUT6, GABARAP, GDI2, GGCT, GPN1, GRHPR, GSE1, H2AC18, H2AC6, H2AZ1, HAVCR2, HECA, HERC6, HJURP, HLA-B, HLA-C, HMGB1, HMGN2, HNRNPF, HSP90AA1,
HSPB3, IARS2, IDH2, IFI44, IFIT1, IGBP1, IGFBP4, IGFBP5, IL1RN, ILF2, IRF2, IST1, JTB, JUNB, KIF3A, KRT8P12, LEPROTL1, LGALS3BP, LMNB1, LOC257152, LOC286272, LOC653566, LOC728543, LTAP1, MAD2L1,
MAGED2, MARCKSL1, MARCO, MCM3, MCM7, MEA1, MIEN1, MIS18BP1, MKI67, MOCS2, MOCS3, MRFAP1L1, MRPL45, MRPL9, MSH6, MTM1, MUC1, MYNN, MYOM3, NAA20, NCF2, NDUFA6, NDUFS5, NDUFV2, NDUFV3,
NMD3, NQO1, PAIP2, PAMR1, PARP9, PBX3, PDCD6, PGAM1, PGK1, PIGM, PIN4, PLAC8, PPIAP15, PPP1CA, PPT1, PRDX1, PRDX3, PSMB1, PSMB8, PSMC5, PSME1, PTMA, PTPRCAP, PWARSN, RAB5IF,
RAMAC, RAN, RBBP7, RBM47, RGL2, RGS17, RNASEK, RNF114, RNU1-1, RPA2, RSAD2, RWDD1, SACK1D, SCRN1, SEC22B, SELENOT, SELP, SEPHS2, SIGLEC8, SIRT1, SLCO4A1, SLPI, SMARCC1, SNHG3-RCC1, SNORA62,
SNRPB, SNRPB2, SNRPD2, SNRPG, SNU13, SNW1, SPAG5, SPAG7, SPP2, SSR2, ST3GAL1, SULT1A1, SUMO3, SYNGR2, TGFB3, TIMELESS, TIMM17A, TIMM9, TIMP2, TM4SF1, TMCO1, TMED2, TMEM59L, TNFRSF9, TOMM40,
TP53I11, TPX2, TRAK2, TRAPPC4, TRMT2B, TRO, TSPAN1, TSPAN15, TUBA1A, TUBA1B, TXN2, TXNDC5, UBB, UBE2C, UBE2T, UNG, USP32, VPS29, VRK1, VTCN1, ZFP41, ZNF264, ZNF266, ZNF503, ZNF607
